PRAG1
Homo sapiens, Harmonizome dataset CM4AI KOLF21J CRISPRi Gene Perturbation Atlas

PEAK1 related, kinase-activating pseudokinase 1 (NCBI Entrez Gene Database, 157285)

Set type: gene perturbation
Association: gene-gene perturbation associations by differential expression of gene A following perturbation of gene B
Measurement: gene expression by RNA-seq

Increased expression (242):
MAP3K7CL UGT1A1 ZNF662 PON1 PCDHB6 IL5RA AFM GSTM5 VSTM2B GJB4 MUC1 MAGEA3 TEX13A SLC5A7 MS4A4A GPR55 GPR52 SLC26A9 CD14 CELF6 CD1C TXNDC8 TKTL1 AIFM3 OR2J2
CD68 SPINK14 NAA11 CRYGB CRYGA MMP21 IL2RA CPLX3 SPACA5 KCNE1 LCN12 TDRD1 PAX6 OPRL1 GYPB PECAM1 CLDN16 FHL5 SPRR1B RAPSN C3orf22 NMUR1 LOC124909439 NECTIN4 PHF24
IRAG2 TNFRSF11B MCHR2 ZG16 BNC1 STMN4 POM121L2 SMIM41 DNAAF8 DUSP29 LOC124903317 SCPPPQ1 FAM90A11 OR1R1 SPEGNB NOTCH2NLB C20orf204 H3C14 ARMH2 SLC2A5 C1QTNF9B SAG TNFRSF19 EDAR OAS2
PCDHA8 FOXD4 ATP13A4 DNMT3L SPDYE6 ALB SCN10A NHLRC4 TBX5 RAB36 IMPG2 GATA1 MROH5 MOV10L1 SAMD15 ATP2B3 S100P FOXI2 DNAJC5B CFP CYSLTR1 NOX1 CDHR5 KLF2 BPIFB4
GABRR2 PCDHGA3 VWA3A C11orf91 KCNS2 PAG1 KRT15 MAGEA2B PALMD ERICH4 CER1 CSTA UBQLN3 MS4A7 ISL2 YBX2 PSG3 TMPPE NKX6-3 REG1A IL26 HPGDS ZNF831 OR5B2 B4GALNT1
PATE4 EGR3 KLK3 CHIT1 ARL13A PHOX2A SCNN1B GSTA1 HSPB9 FZD4 SLC34A3 HEPACAM OR51I2 EPHB3 IRX1 TWIST1 PLA2G1B RP1 NLRP7 TPH1 C5orf46 KCNJ15 TRPM5 RBP4 SUN3
APOL1 PWWP3B GABRB2 IQCN AGT KCNA2 SERTM1 INSM1 ALDH1A2 PLAGL2 GNG2 TWIST2 SRP9 C17orf113 ZBTB20 IL11RA NUDT9 POLE MICAL3 CXCR5 TRMT112 EYA3 RNF25 PIGG DBR1
TDRD6 EGR2 GINS2 AMBRA1 RPL7A RPL41 CROT CPOX RPS26 PHLDB1 SHISAL1 C21orf58 SELENOF MYO1H SNN SNRPA METTL9 SCAF1 KRTCAP3 STK16 C10orf90 EIF4E3 PLGLB1 SPRR2F ARFIP2
CSTF2T CXXC5 CLDN10 RIN2 ZNHIT6 CACNA1C GSDMA H1-1 ACP7 COX6A2 KCNS1 PTPN7 MTMR11 BCHE COX7A2 NCBP3 RPL39 GNGT1 PSMG4 GLIS3 ACTG1 FOXM1 MTFR1L PAGR1 CYRIB
MIMS1 HERC6 NFIX RPL30 RUBCN HMGN2 ZNF674 HSD17B8 ATF2 HSPD1 ZNF264 GMPPA UQCRC1 PTPN2 CISD2 NPIPB5 RPS4X

Decreased expression (90):
AP5S1, PLEKHA7, MYOT, GCSAM, FAM216B, CNTN2, ADPRHL1, SPINT4, LPA, RAMP1, IL17B, S1PR1, WWTR1, FAM3D, PRB2, RIMBP2, RASSF10, SYCP3, TNFSF13, TAB2, LYNX1, GCKR, GSG1, PTH1R, ALLC,
MARCHF3, PLET1, C1orf105, ANKRD53, CDH17, RPS21-DT, LTBP2, IRF2-DT, EFCAB12, ESPNL, CPNE8-AS1, TDRD10, ADAM2, CFAP299, H3C13, C17orf107, CLDN34, GVQW3, ZNF233, SMCO2, IL17C, CRYZL1, RNF8, FSCN3, PPFIA2,
TIMP2, CCDC50, ZFP92, ERICH5, TICRR, DMRTA1, DACH1, FAM171A2, PRAG1, RECQL, USP9X, SAXO4, RAB28, ART3, FLT1, MYLK3, COMMD9, IL13RA1, ZNF207, GNG11, SLMAP, BRCC3, FHIP2A, KIF27, TIMCC,
COL4A6, TNXB, TASOR, SELENOM, REXO1, MYOCD, CCDC74A, MPPED2, AKAP1, SEC61A1, CCND2, PROB1, TMPRSS5, MX1, ANO5
